ADSS1
Homo sapiens, Harmonizome dataset CM4AI KOLF21J CRISPRi Gene Perturbation Atlas

adenylosuccinate synthase 1 (NCBI Entrez Gene Database, 122622)

Set type: gene perturbation
Association: gene-gene perturbation associations by differential expression of gene A following perturbation of gene B
Measurement: gene expression by RNA-seq

Increased expression (212):
EPOP, GRM2, CFAP99, SLC28A2, GRXCR2, ACSBG2, ALX4, TNFAIP3, HSPB6, ALDH3B2, LTB, TMEM45B, UBXN10, TMPRSS12, CCDC177, SCN2B, MYO16, DLX4, PLK5, NCF4, COLEC10, IL22RA2, PROCA1, OLIG1, MS4A4E,
PRICKLE2, OR52A5, VSTM2A, SLC46A2, RASSF10, HEATR9, SPINK4, XCL1, OLFM4, CLEC14A, TSHZ1, PRDM13, TAS2R19, CX3CR1, NEUROG3, PRDM16, PLP1, KHDC3L, ARRDC5, PCDH8, ADGB, SPRR1B, CA6, KCNMB1, PBOV1,
RPE65, OR4D9, SLC6A4, KIF1C-AS1, NECTIN4, CAVIN2, HAO2, GBP6, ZNF726, AANAT, SLC2A5, IQCF1, ANGPTL8, LOC107986837, TCIM, SPDYE9, H2BC3, MPIG6B, AJM1, MSANTD5, TBXT, G6PC1, VEGFD, MYEOV, FAM228A,
HTR3D, KLHL31, GGTLC2, PTTG2, OR2A7, HBA2, SRL, TMPRSS11F, HMGCLL1, CALCA, ANXA10, MEOX1, PRDM7, FRK, FGFBP1, PGLYRP1, CREB3L3, TBX5, RUNX3, TLR8, IL4I1, DRD2, TMEM132D, GDPD3, LRRC46,
TIGIT, SLC40A1, RETN, CHRFAM7A, FIGLA, TOPAZ1, OR13A1, MC5R, SLITRK1, TP63, ROM1, OR14A16, PRR33, ZNF703, LRTM2, HMGCS2, PCDHGA4, CAMK2B, IL10, SEC14L3, PLA1A, ANKRD63, QNG1, FBXO47, S100A14,
KLK3, PRPH, LRRC15, FRAT2, CDC20B, DLX5, GPR62, HMGB4, GBX1, GALP, SLC6A20, PODN, MB, EVI2A, NLRP14, FAM9C, HES2, LVRN, SPACA1, SPACA3, CRTAM, LDHC, LKAAEAR1, TMEM215, TGM5,
TCAP, TEX35, CSF1R, C10orf90, IGDCC4, SLC38A3, PPP1R3C, ANGPTL6, NAT16, MMP10, HEPN1, MGAM, AKAP14, TRIM72, GATA4, MTERF1, DHRSX, NKAIN2, EXOC3L1, HIPK4, TMEM204, DNASE1, TLL2, TRPC3, NCAPH,
C16orf95, CFLAR, ADAMTS2, SLC46A3, MDN1, MLKL, HINT1, FAM43B, TSN, SENP7, INCA1, ZFTA, NECTIN1, ERRFI1, CYREN, STRBP, TSSK6, CCDC18, GRIK2, LRP1, NFATC1, MYBPC1, ACO2, CSRNP1, LRRN2,
SCFD1, RHOA, LEFTY1, RARB, ARHGDIA, ULK1, GHITM, TSPO, DHRS12, PDE6D, RPL31, MTMR8

Decreased expression (98):
- CHTF8 (chromosome transmission fidelity factor 8)
- LYG2 (lysozyme g2)
- KCNJ8 (potassium inwardly rectifying channel subfamily J member 8)
- RRM2 (ribonucleotide reductase regulatory subunit M2)
- SLC47A2 (solute carrier family 47 member 2)
- C22orf23 (chromosome 22 open reading frame 23)
- CALY (calcyon neuron specific vesicular protein)
- RBPJL (recombination signal binding protein for immunoglobulin kappa J region like)
- SACK1A (scaffolding CK1 anchoring protein A)
- SERPINB4 (serpin family B member 4)
- METAP1 (methionyl aminopeptidase 1)
- TRIQK (triple QxxK/R motif containing)
- SYCE3 (synaptonemal complex central element protein 3)
- GFRA3 (GDNF family receptor alpha 3)
- PDE7B (phosphodiesterase 7B)
- DNAH2 (dynein axonemal heavy chain 2)
- RSPO3 (R-spondin 3)
- RASSF6 (Ras association domain family member 6)
- SHISA7 (shisa family member 7)
- GUCY2D (guanylate cyclase 2D, retinal)
- MUC6 (mucin 6, oligomeric mucus/gel-forming (gene/pseudogene))
- SPINK6 (serine peptidase inhibitor Kazal type 6)
- JAML (junction adhesion molecule like)
- CFAP119 (cilia and flagella associated protein 119)
- LY6K (lymphocyte antigen 6 family member K)
- MAGIX (MAGI family member, X-linked)
- SHC4 (SHC adaptor protein 4)
- CCR9 (C-C motif chemokine receptor 9)
- CXCL14 (C-X-C motif chemokine ligand 14)
- ZDHHC16 (zDHHC palmitoyltransferase 16)
- ARHGDIB (Rho GDP dissociation inhibitor beta)
- SCARA5 (scavenger receptor class A member 5)
- HNF4A (hepatocyte nuclear factor 4 alpha)
- TMPRSS11D (transmembrane serine protease 11D)
- WDR81 (WD repeat domain 81)
- SMIM31 (small integral membrane protein 31)
- KRTAP13-4 (keratin associated protein 13-4)
- ZMYND12 (zinc finger MYND-type containing 12)
- SMIM22 (small integral membrane protein 22)
- RTN4RL1 (reticulon 4 receptor like 1)
- CRYBA1 (crystallin beta A1)
- ITGA11 (integrin subunit alpha 11)
- OLFML1 (olfactomedin like 1)
- RAD51AP2 (RAD51 associated protein 2)
- HSD11B1 (hydroxysteroid 11-beta dehydrogenase 1)
- LRRN4 (leucine rich repeat neuronal 4)
- PRR36 (proline rich 36)
- PCDHB3 (protocadherin beta 3)
- FAR1 (fatty acyl-CoA reductase 1)
- ATP2B4 (ATPase plasma membrane Ca2+ transporting 4)
- CACNA1B (calcium voltage-gated channel subunit alpha1 B)
- REXO2 (RNA exonuclease 2)
- BEST2 (bestrophin 2)
- YWHAG (tyrosine 3-monooxygenase/tryptophan 5-monooxygenase activation protein gamma)
- GAS1 (growth arrest specific 1)
- RBM38 (RNA binding motif protein 38)
- SNRNP48 (small nuclear ribonucleoprotein U11/U12 subunit 48)
- RDH12 (retinol dehydrogenase 12)
- POLB (DNA polymerase beta)
- RSPH14 (radial spoke head 14 homolog)
- FAM24B (family with sequence similarity 24 member B)
- CLPSL1 (colipase like 1)
- RASD2 (RASD family member 2)
- RASL11A (RAS like family 11 member A)
- BIRC2 (baculoviral IAP repeat containing 2)
- NT5C2 (5'-nucleotidase, cytosolic II)
- ANXA3 (annexin A3)
- NTRK3 (neurotrophic receptor tyrosine kinase 3)
- ACTG2 (actin gamma 2, smooth muscle)
- DCDC2C (doublecortin domain containing 2C)
- PNPLA4 (patatin like domain 4, phospholipase and triacylglycerol lipase)
- MOB1A (MOB kinase activator 1A)
- UACA (uveal autoantigen with coiled-coil domains and ankyrin repeats)
- NDUFS2 (NADH:ubiquinone oxidoreductase core subunit S2)
- CHCHD5 (coiled-coil-helix-coiled-coil-helix domain containing 5)
- PDE4A (phosphodiesterase 4A)
- CDS1 (CDP-diacylglycerol synthase 1)
- H4C8 (H4 clustered histone 8)
- HDDC3 (HD domain containing 3)
- STK24 (serine/threonine kinase 24)
- ERAP1 (endoplasmic reticulum aminopeptidase 1)
- SEMA4F (ssemaphorin 4F)
- ARSD (arylsulfatase D)
- PLIN5 (perilipin 5)
- GRAMD4 (GRAM domain containing 4)
- SKA2 (spindle and kinetochore associated complex subunit 2)
- BRCC3 (BRCA1/BRCA2-containing complex subunit 3)
- CFAP300 (cilia and flagella associated protein 300)
- ANKLE1 (ankyrin repeat and LEM domain containing 1)
- FCHO1 (FCH and mu domain containing endocytic adaptor 1)
- ABCA3 (ATP binding cassette subfamily A member 3)
- RASAL1 (RAS protein activator like 1)
- ZNF853 (zinc finger protein 853)
- PRMT2 (protein arginine methyltransferase 2)
- NCOA3 (nuclear receptor coactivator 3)
- SCAPER (S-phase cyclin A associated protein in the ER)
- FAM193B (family with sequence similarity 193 member B)
- HNRNPL (heterogeneous nuclear ribonucleoprotein L)
